Gene set: CPC007 PC3 6H-t5247673-10.0
Species: Homo sapiens
Database: Enrichr library LINCS L1000 Chem Pert
Set type: genes differentially expressed after treatment with a drug or compound
Resource: https://clue.io/

Up-regulated or higher (22):
CLN3, GABPB1, MELK, CMAS, HMOX1, ALDH18A1, ZNF586, ELK4, HSP90B1, CHD3, ARAP2, PTK2B, CEP97, ERGIC3, IDS, DSP, NQO2, ADCY9, SMC3, DICER1, IER3IP1, HSPH1

Down-regulated or lower (18):
ADI1, AKR1C1, AOAH, ARHGAP28, ARTN, ATN1, ATP6V1D, ATXN7L1, DDR2, DENR, ERG, HNRNPH2, MVB12B, NRXN3, RUVBL1, S100A13, ZSCAN12, ZYX
